GSE207611,GSE207612 3 V 2 CISPLATIN HUMAN
Homo sapiens, Enrichr library RummaGEO DrugPerturbations 2025

Study: GSE207611, GSE207612
Set type: genes differentially expressed after treatment with a drug or compound
Resource: https://rummageo.com/

Up-regulated or higher (1391):
AASDHPPT, AASS, AATF, ABCA3, ABCB1, ABCC4, ABCF1, ABLIM1, ACADVL, ACBD3, ACBD5, ACER3, ACOT2, ACSL3, ACSL5, ACTR3, ACTRT3, ACVRL1, ADAM15, ADAM9, ADAMTS15, ADCY6, ADGRF1, ADGRL2, ADIRF,
ADM, ADRB2, AFDN, AGK, AGPAT3, AGR2, AHCTF1, AHNAK2, AHR, AIDA, AIFM2, AJUBA, AK3, AKR1B10, AKR1C3, ALCAM, ALDH1A1, ALDH1A3, ALDH3A1, ALDH3A2, ALDH7A1, ALG8, ALS2CL, ALX1, AMIGO2,
AMOTL2, ANGPT1, ANGPTL4, ANK1, ANKRD1, ANKRD28, ANKRD33B, ANLN, ANO6, ANPEP, ANTXR2, ANXA1, ANXA4, ANXA5, ANXA7, AP1S1, AP2B1, AP3B1, AP3M2, AP3S1, APLP2, APOBEC3B, APP, APPBP2, ARAP3,
AREG, ARF3, ARF4, ARF6, ARHGAP12, ARHGAP18, ARHGAP29, ARHGEF10L, ARHGEF12, ARHGEF35, ARHGEF5, ARL14, ARL4C, ARL6IP1, ARMC1, ARMC10, ARMCX1, ARMCX5, ARPC1A, ARPC2, ARPC3, ARRDC3, ARSJ, ARTN, ASAH2B,
ASAP1, ASB9, ASCC3, ASNS, ASPH, ASS1, ATAD2, ATL1, ATM, ATP10D, ATP1B1, ATP2A2, ATP5MC2, ATP5MG, ATP5PB, ATP5PD, ATP6AP2, ATP6V0E1, ATP6V1C1, ATP6V1D, AVL9, AXL, AZIN1, B3GALNT1, B3GALNT2,
B3GALT5, B3GNT3, B3GNT5, B4GALT4, B4GALT5, BACE2, BAIAP2L1, BBX, BCAP29, BCAR1, BCAR3, BCL10, BCL2L13, BCL2L2, BCO1, BDNF, BICC1, BIN1, BIRC2, BIRC3, BIRC6, BLID, BLTP2, BLVRA, BLZF1,
BMAL2, BMS1, BOD1, BPNT2, BRIP1, BST2, BTBD10, BTBD7, BTC, BUD31, BZW1, C12orf75, C19orf33, C5orf15, C6orf62, CA2, CACNA2D1, CACNG6, CADPS2, CALB2, CALM1, CALM2, CALU, CAMSAP2, CAP1,
CAPN2, CAPN7, CAPRIN2, CAPZA1, CAPZA2, CARD10, CARD16, CARMIL1, CASP1, CASP4, CATSPER1, CAVIN1, CAVIN2, CAVIN3, CBR1, CCDC47, CCDC50, CCN2, CCND1, CCNE2, CCNG1, CCPG1, CCR6, CCT3, CCT5,
CCT6A, CD163L1, CD276, CD2AP, CD59, CD63, CD9, CDC16, CDC42BPA, CDC42BPB, CDC42EP3, CDC42EP4, CDC42SE1, CDC50A, CDC5L, CDKN2A, CDPF1, CDV3, CEBPZ, CEBPZOS, CEMIP2, CEP15, CEP170, CEP170B, CEP55,
CERS2, CFAP300, CFL2, CGAS, CHFR, CHMP4C, CHST15, CHST4, CKAP4, CKS1B, CLCC1, CLCN4, CLDN1, CLDN12, CLIC1, CLMN, CLMP, CLNS1A, CLSPN, CLU, CMKLR1, CMPK1, CMTM6, CMTM7, CNIH4,
CNN3, CNOT12, CNPY2, CNTNAP3C, COA3, COA4, COA7, COCH, COL13A1, COL17A1, COL4A5, COL5A1, COL5A2, COL6A2, COL6A3, COPA, COPB1, COPB2, CORO1C, CORO2B, COTL1, COX7A2L, COX7C, CPA6, CPM,
CPNE3, CPNE8, CPT1A, CREB5, CREBZF, CRIM1, CRISPLD1, CRK, CRTAP, CRYBG3, CRYZ, CSDE1, CSE1L, CSNK1G3, CTDSPL, CTNNA1, CTNNAL1, CTNNB1, CTPS2, CTSC, CTSZ, CTTNBP2NL, CUL4A, CWC15, CYB5B,
CYCS, CYFIP1, CYP2S1, DAZAP2, DBI, DCBLD1, DCBLD2, DCDC2, DCUN1D4, DDAH1, DDX10, DDX23, DDX27, DDX3X, DDX42, DDX47, DDX52, DDX6, DEGS1, DENND11, DENND4C, DENR, DEPDC1, DEPDC7, DERA,
DERL2, DFFA, DHX29, DHX32, DICER1, DIS3, DKC1, DLGAP3, DLST, DMRTA1, DNAH5, DNAJC10, DNAJC15, DNAJC22, DNAJC3, DNASE1L1, DNM1L, DNTTIP2, DOCK1, DOCK5, DOCK9, DPCD, DPP9, DPY19L1, DPY19L4,
DRAP1, DRD1, DSG2, DSPP, DST, DUSP14, DUSP3, DUSP4, DUSP6, DYNC1LI1, DYNC1LI2, DYNLT3, DZIP1L, EBNA1BP2, ECHDC1, ECI1, ECPAS, ECT2, EDIL3, EDN1, EED, EEF1D, EFHD2, EFNB2, EFR3A,
EGFR, EGLN1, EHBP1, EHBP1L1, EHF, EI24, EIF2AK2, EIF2S2, EIF2S3, EIF3I, EIF4B, EIF4H, EIF5, EIF5A2, ELFN2, ELL2, ELOVL1, ELOVL6, EML1, EML4, EMP1, EMP2, ENC1, ENDOV, ENPP1,
EPB41L2, EPB41L4B, EPCAM, EPHA2, EPHA7, EPRS1, EPS15, ERAP2, ERC2, EREG, ERGIC2, ERMP1, ERRFI1, ERVMER34-1, ESYT1, ETFA, ETS1, ETV1, EVI5, EXO1, EXT2, EYA4, EZR, F2R, F2RL1,
FADD, FAF2, FAM107B, FAM111B, FAM135A, FAM20C, FAM3C, FAM43A, FAM91A1, FAR1, FAR2, FBXL3, FBXO17, FBXO28, FBXW11, FERMT1, FERMT2, FEZ2, FGD4, FGF13, FHL2, FIGN, FKBP10, FKBP14, FLNB,
FLNC, FNDC3B, FNDC4, FOXA1, FOXA2, FOXL1, FOXL2, FRMD6, FSTL1, FSTL3, FUBP3, FZD6, FZD8, G3BP2, GAD1, GALNT10, GALNT5, GALP, GAPDH, GATA4, GATA6, GBP2, GDA, GDNF, GEMIN5,
GFM1, GGA2, GGH, GJB3, GLI2, GLIPR1, GLIS3, GLO1, GLRX2, GLRX3, GLTP, GMNN, GNA11, GNAI1, GNAI3, GNB4, GNG10, GNG11, GNG12, GNL2, GNPNAT1, GNS, GOLGA4, GOLGA8B, GOLGA8H,
GOLIM4, GOLM1, GOLT1B, GPAT3, GPAT4, GPD2, GPR158, GPR161, GPR37, GPR39, GPRASP2, GPX8, GRB14, GRIN2D, GSN, GSTO1, GSTT2B, GTF2H1, H2AZ1, H2BC12, H2BC4, H4C15, HADHA, HADHB, HARS1,
HAS2, HAVCR1, HDGF, HDLBP, HDX, HEATR1, HERC4, HEXB, HFE, HHEX, HIF1A, HIGD1A, HINT1, HIPK2, HLA-E, HMGA2, HNRNPAB, HOXB6, HOXB9, HOXC9, HRNR, HSBP1, HSD17B11, HSD17B12, HSPA13,
HSPA1A, HSPA4, HSPA9, HTATIP2, HTRA1, HYLS1, ICMT, IFI44, IFITM3, IFNLR1, IFRD1, IFT57, IGF2BP3, IGFBP1, IGFBP3, IGFBP7, IKBIP, IL13RA1, IL13RA2, IL1RAPL1, IL27RA, IL6ST, ILF2, IMPACT, INHBB,
INPP1, INPPL1, IPO5, IPO7, IPO8, IQGAP3, IRAK1, ISL1, ITGA2, ITGA5, ITGAV, ITPRID2, ITPRIPL2, ITSN1, JAK1, JUN, KANSL2, KAT2B, KCMF1, KCNH8, KCNJ15, KCNN4, KCTD14, KCTD3, KDELR2,
KIAA1191, KIAA1217, KIF1C, KIF20A, KIF21A, KIF3B, KIF5B, KITLG, KLC1, KLF4, KLF5, KLHL13, KLHL42, KLHL5, KLHL9, KPNA6, KRABD1, KRR1, KRT19, KRT7, KRT80, KTN1, LAMA4, LAMB1, LAMB3,
LAMC1, LAMC2, LAMP1, LAPTM4A, LAPTM4B, LARP4, LASP1, LBR, LDHD, LDLRAD3, LGALS3, LGALS8, LGR4, LHX1, LIF, LIMA1, LIMCH1, LIN7A, LITAF, LMAN1, LMAN2, LMO2, LNX1, LONRF3, LPCAT2,
LRATD2, LRP5, LRPPRC, LRRC42, LRRC59, LTA4H, LURAP1L, LYPD1, LYPLA1, M6PR, MAGT1, MAK16, MAP3K20, MAP4K5, MAPK1, MAPK12, MARCHF4, MARCKS, MBNL2, MCCC2, MCFD2, MCL1, MCOLN2, MCTP1, MDFIC,
MEAK7, MECOM, MED13, MED8, MEST, METRNL, MFN2, MGAT4B, MGLL, MGST1, MGST2, MIB1, MICA, MICAL3, MID2, MIGA1, MIOS, MISP, MKLN1, MLF1, MLH3, MMP1, MMP19, MOK, MORC4,
MOSMO, MOSPD1, MOXD1, MPC2, MPZL1, MRE11, MRFAP1, MRPL15, MRPL40, MRPL42, MRPL51, MRPS10, MRPS15, MRPS25, MRPS35, MRS2, MSANTD3, MSH2, MSH6, MSLN, MSX2, MT1A, MTAP, MTARC2, MTDH,
MTMR6, MTMR9, MTX3, MVP, MXRA7, MYBL1, MYCBP2, MYEOV, MYL12B, MYL6, MYO10, MYO19, MYO1E, MYOF, NAB1, NACA, NACC2, NAGA, NAMPT, NANS, NAV3, NBPF10, NBPF20, NBR1, NCEH1,
NCKAP1, NCKAP5, NCOA3, NDC1, NDFIP2, NDUFA9, NDUFB9, NDUFC2, NDUFS2, NDUFV1, NECAP1, NECTIN3, NEK6, NEMF, NES, NETO2, NFE2L3, NFKBIA, NGEF, NHERF2, NIBAN1, NID1, NLGN1, NMD3, NMU,
NNT, NOTCH2, NPAT, NPDC1, NQO1, NR2F2, NR3C1, NRAS, NRG1, NRG2, NRIP1, NRIP3, NRP2, NSA2, NSF, NT5C3A, NT5E, NUAK1, NUDCD1, NUDT12, NUP205, NYNRIN, OAS3, OAT, OCLN,
OGA, OPTN, OSBPL1A, OSBPL9, OSMR, OTUD7B, P4HB, PA2G4, PADI3, PAFAH1B2, PAIP1, PALS1, PAPOLA, PAPSS2, PARD6B, PARK7, PARP14, PARVA, PAWR, PAX8, PBDC1, PCDH1, PCDH20, PCDHAC2, PCDHB16,
PCDHGA5, PDCD6, PDE4B, PDGFB, PDIA4, PDIA6, PDK4, PDXK, PDZD8, PEAR1, PEG10, PERP, PFDN5, PFKM, PFN2, PGAP4, PGM3, PHACTR2, PHLDA2, PHTF1, PHTF2, PI4K2B, PICALM, PIGK, PIGU,
PIK3C2A, PIP4P2, PKDCC, PKN1, PKN2, PKP2, PKP3, PLAC8, PLAU, PLBD1, PLEC, PLEKHA1, PLEKHG3, PLIN2, PLIN3, PLOD1, PLOD2, PLOD3, PLP2, PLPP2, PLS1, PLS3, PLSCR1, PLXNA2, PLXNB2,
POGLUT3, POLD3, POLE4, POLR1B, POLR1E, POLR3G, PON2, POPDC3, POT1, PPIB, PPIC, PPM1B, PPM1F, PPP1R2, PPP1R26, PPP1R9A, PPP2R2C, PPP3CA, PPP6R3, PPT1, PPY, PRCP, PRDM6, PRDX1, PRDX3,
PRDX4, PRDX5, PRELID1, PRELID2, PREPL, PRKAA1, PRKAR1A, PRKAR2A, PRKD3, PRNP, PROC, PROS1, PRPF38B, PRPF4, PRRG1, PRSS12, PRSS35, PSD3, PSMC6, PSMD14, PSMD7, PSORS1C1, PTDSS1, PTGFRN, PTK2,
PTPMT1, PTPN11, PTPN12, PTPN14, PTPN21, PTPRF, PTPRH, PTPRJ, PTPRM, PTTG1, PTTG1IP, PTX3, PVR, PXDN, PYDC1, PYGB, QSOX1, RAB13, RAB18, RAB1A, RAB2A, RAB31, RAB32, RAB34, RAB5IF,
RAB6A, RACGAP1, RAD21L1, RAI1, RAI14, RALB, RAP1B, RAPGEF3, RARS1, RASA3, RASGEF1A, RASSF8, RBFOX2, RBM24, RBM8A, RBMXL1, RCC1L, RCN1, RDX, RECQL, REEP3, REEP5, RELL1, RELT, RERG,
REXO2, RFC2, RGS17, RHNO1, RHOA, RHOC, RHOD, RHOU, RIMKLB, RIN2, RIOK3, RIPPLY2, RLIG1, RLIM, RNASE1, RND3, RNF128, RNF182, RNF41, RPAP3, RPE, RPE65, RPL12, RPL17-C18orf32, RPL22,
RPL26, RPL27, RPL27A, RPL5, RPN2, RPS15A, RPS20, RPS25, RPS27A, RPS4X, RPS6KB1, RPSA2, RRM2B, RSF1, RTF2, RYK, S100A10, S100A11, S100A2, S100A4, S100A6, SACK1D, SAMHD1, SAR1B, SBDS,
SCARB2, SCARF2, SCML1, SCRN1, SCYL2, SDC1, SDC2, SDC4, SDCBP, SDCCAG8, SDHD, SDR16C5, SEC14L2, SEC23A, SEC61A1, SEC62, SEC63, SECTM1, SELENOF, SEMA3A, SEPTIN10, SEPTIN11, SEPTIN2, SERBP1, SERINC1,
SERPINA2, SERPINB1, SERPINB5, SERTAD4, SETD3, SETD7, SFR1, SFXN3, SGCE, SGK1, SGMS2, SH2B3, SH2D4A, SH3BP4, SH3D19, SH3GLB1, SHC1, SHH, SHISA2, SHISA4, SIRAL1, SIRPA, SIX1, SKAP2, SKIC3,
SKIL, SLC15A1, SLC15A3, SLC16A2, SLC16A4, SLC16A5, SLC18B1, SLC22A15, SLC22A3, SLC25A24, SLC25A32, SLC30A6, SLC35F2, SLC35F3, SLC35F5, SLC37A3, SLC38A1, SLC38A11, SLC38A2, SLC38A4, SLC39A14, SLC39A7, SLC41A2, SLC4A2, SLC4A7,
SLC61A1, SLC6A15, SLC7A2, SLC9A7, SLC9D1, SLCO1B1, SLCO1B3, SLCO1B3-SLCO1B7, SLF1, SLFN11, SLK, SLTM, SMAD5, SMAGP, SMARCA1, SMC3, SMIM15, SMIM30, SMIM44, SMPDL3A, SMURF1, SMURF2, SND1, SNRPD2, SNTB2,
SNX12, SNX14, SNX3, SNX6, SNX7, SOAT1, SOCS6, SOD2, SORL1, SOWAHC, SOX9, SP6, SPA17, SPAG9, SPATS2, SPATS2L, SPCS2, SPDL1, SPINT2, SPIRE1, SPOPL, SPTBN1, SPTLC1, SQOR, SQSTM1,
SRI, SRP9, SRPX, SRSF1, SS18, SSR2, SSR3, SSX2IP, STBD1, STC1, STK17A, STOM, STRN, STT3A, STX7, STYK1, SUCO, SULF2, SVIL, SWAP70, SYAP1, SYCP2, SYDE1, SYNE1, SYNJ2,
SYNJ2BP, SYNM, SYPL1, SYTL5, TAC4, TACSTD2, TAF13, TAF1D, TAOK1, TARDBP, TARS1, TAX1BP1, TAX1BP3, TBL2, TBX18, TBXAS1, TCAF1, TCEA1, TCEAL4, TEAD1, TEAD4, TENM3, TENT5B, TES, TEX10,
TFAP2A, TFG, TFPI, TGFBI, TGFBR2, THAP10, THAP12, THBD, THBS2, TIMP4, TIPARP, TJP1, TJP2, TLR4, TM2D2, TM4SF18, TMBIM6, TMCC3, TMED10, TMED2, TMED5, TMED7, TMEM106B, TMEM106C, TMEM123,
TMEM126A, TMEM126B, TMEM144, TMEM156, TMEM165, TMEM167A, TMEM263, TMEM37, TMEM43, TMEM47, TMEM51, TMEM64, TMEM92, TMPRSS15, TMPRSS4, TMT1B, TMTC3, TMX3, TNFAIP1, TNFRSF10B, TNFRSF10D, TNFRSF12A, TNFRSF14, TNFRSF6B, TNPO1,
TOMM20, TOMM70, TOR1AIP1, TOR1AIP2, TOR3A, TPBG, TPD52L2, TPM1, TPM2, TPM3, TPR, TRAM1, TRAM2, TRIB1, TRIM5, TRIO, TRIP12, TRIP6, TRMT11, TRMU, TRNP1, TRPS1, TSPAN1, TSPAN12, TSPAN13,
TSPAN15, TSPAN17, TSPAN4, TSPAN6, TSPAN8, TSPAN9, TSPO, TTC12, TTC27, TTC38, TUBA1C, TUBA4A, TUSC1, TUSC3, TVP23B, TWF1, TWSG1, TXNDC12, TXNDC17, TXNIP, TXNRD1, TXNRD2, UACA, UAP1, UBA6,
UBASH3B, UBE2C, UBE2L3, UBE3C, UEVLD, UFD1, UGCG, UGDH, UGGT1, UGGT2, UGP2, ULBP3, UNC119, UQCRB, UQCRH, USH1C, USP15, USP28, USP33, USP46, USP5, VAMP3, VAMP7, VAMP8, VCAN,
VCL, VDAC1, VDAC3, VEZT, VIPR1, VIRMA, VKORC1L1, VMP1, VNN1, VNN2, VPS26A, WASHC4, WDFY1, WDR35, WDR45B, WLS, WNT10B, WSB2, WSCD1, WWC2, WWTR1, XBP1, XK, XPOT, YAP1,
YARS2, YBX3, YES1, YIPF6, YTHDF3, YWHAB, YWHAG, YWHAZ, ZBTB20, ZC3H12C, ZC3H15, ZFAND1, ZFP37, ZFR, ZFYVE16, ZMPSTE24, ZNF112, ZNF140, ZNF141, ZNF155, ZNF214, ZNF239, ZNF274, ZNF28, ZNF280A,
ZNF300, ZNF347, ZNF426, ZNF45, ZNF502, ZNF655, ZNF697, ZNF703, ZNF841, ZNF860, ZNF879, ZNF888, ZPR1, ZSCAN9, ZYG11B, ZZZ3

Down-regulated or lower (1424):
ARHGAP33, AEBP1, A1BG, TREML2, SLC43A3, ELMOD2, UBE2G1, LETM1, GSR, ORMDL3, PNMA2, H3C7, SRSF4, DDX24, AFF2, LAMP2, PLGRKT, NEDD1, DCP2, FBLN2, TUBA1A, USP20, TBCD, EPM2AIP1, UBASH3A,
UVSSA, RPS4Y1, VHL, POLR1B, PPP1R3B, ZC3H6, NRROS, PKNOX2, GNA15, TAOK3, USP44, TAMALIN, STAMBP, PPM1K, AIF1, FLT4, GLUL, TMF1, NUCB2, CCDC181, SCAPER, SLC23A1, ATP5IF1, IGLL1, ASPM,
PVRIG, SMIM14, NOP56, VPS36, HYCC2, RNASEH2B, DYRK1A, ARID4A, CEP152, CAMKV, INSIG1, ICAM2, BEND5, ZNF175, DOCK10, SNX10, ZNF814, FAM78A, BUB1B, CTSG, TRAPPC8, N4BP2, FADS2, MED28, PNLDC1,
CMPK2, RUNX1, PRDM15, SUPT20H, ERICH1, NUP160, FNBP4, CLEC11A, TRAF3IP3, SMC1B, SPON2, INO80E, PPP1R9B, KCNAB2, IL9R, GLRB, POU4F1, PHF21B, WDR74, WRNIP1, PTOV1, SMARCC1, FN1, CFTR, MBNL3,
LPIN2, FEM1B, TCF7L1, CD96, RAD51C, CPXM1, GSK3B, MCUR1, UCKL1, ZNF8, BCAT1, GATB, SURF6, LRRIQ3, ALAD, PDZD2, RADX, FAM133B, NSD2, LZTS1, SAMSN1, SBF1, TTC5, NEURL1, MAPDA,
USP7, C9orf78, S1PR3, UXT, PRDM13, SYCP2, VPS4B, CHD6, GFI1, RNF212, PRKCA, SOCS4, TMC6, CSNK2A2, SNRNP48, TERF2IP, WDR33, RHOH, CHMP2B, PRRT4, BCL7A, EID1, DOP1A, JAZF1, PCM1,
STAT4, DDX39A, CPEB1, SMIM24, S1PR1, PLEKHA2, RALGAPA1, PHIP, GZMM, LAX1, SV2A, CCDC34, CADM2, NUP153, MAPRE2, NBEAL2, SHQ1, SNRPB, LIME1, SDR39U1, ZNF22, RAPGEF1, CHD3, HMGCR, TFRC,
MLLT11, IQGAP2, RPIA, CBR4, ZNF83, PMEPA1, CD3D, EXOSC6, H2BC11, UNC13D, CCNI2, COL9A3, USP39, PI16, MCPH1, TET1, PSD4, KNL1, TRAF5, GIMAP4, ADAM10, CCDC88C, ARHGAP9, LRBA, HOXD13,
SLC16A7, CEBPE, DHX30, ATP8B2, ZNF747, PAG1, RGPD1, PTCRA, KBTBD11, RPGR, CD99, H1-5, MED12, FEM1C, MAD2L1, IFI6, RAB33A, TMEM170B, KIF27, ZNF117, PIK3C2B, KLHL6, OXCT1, GRK2, ELOVL5,
LONP1, LCT, ZNF671, PLCL1, ZNF714, RNF168, PEDS1, PHRF1, BBOF1, RGPD2, TSPAN7, SPNS1, PTPRK, STAG2, MTMR14, ZBTB5, ZCCHC3, NUCKS1, PFKFB2, RASAL3, KLHDC3, TNFRSF4, AFG2A, ZDHHC15, DOCK2,
RSRP1, KAT6B, CES3, LAPTM5, ZNF549, RFC4, SERPINB2, VASH2, NEK9, GZMK, WDR1, SQLE, CBFA2T3, MVD, CCP110, H2AC4, ATG4A, ATP8A2, ZNF429, OIP5, ARPP21, RESF1, HIVEP3, CCDC152, ZNF813,
ACKR3, FARSA, HMGN2, H2BC5, RNASEH1, MFHAS1, SSRP1, ADCYAP1, NINL, MSI2, FYB1, B4GALNT1, TRIM35, GRK4, HMGB2, ANKRD46, P2RX5, PTPN6, NEK7, KCNA6, AKT2, ABAT, PDE6B, GPR174, PSMA6,
AFG2B, SLC10A7, ZMAT1, TSPAN2, NEO1, NDN, SMPD3, CTDSPL2, RNPS1, SLC4A4, CCR9, ATAD2B, ARHGAP35, KCNH8, BEX3, PLGLB1, CDCA7, DCAKD, GFRA1, RORA, CPVL, RUBCNL, IDI1, LHFPL1, PBRM1,
BEX4, ANP32A, KDM6A, MAZ, EML5, MORF4L1, JADE1, ARHGDIB, CAND2, NCOR2, MYEF2, PCNT, TMOD3, TTLL3, ANKRD36C, RAG1, HPS4, SOX11, ADGRA2, ATP2B4, TBC1D7, KIF22, EDEM1, UHRF2, SCAI,
IRAK1BP1, MID1IP1, SFMBT2, ENOSF1, CEP70, MRPS31, HID1, PNMA3, CD1C, RELL2, THOC1, HMGB1, GSDMB, ZNF518A, AGPAT5, SLC12A7, TMEM132D, MED30, ARID2, DCK, PRR29, E2F3, HAUS5, FAN1, ZNF569,
GRAP, TCF7, EXOSC9, DENND1B, WT1, ZFP30, CCDC171, PAFAH2, AHSA1, BEND6, GRK3, AQR, DSCAM, NOSIP, SMARCA5, EPB41, ZNF587, ZBTB33, PDZD4, KIAA1958, PCDHB11, H1-4, PTPN2, TMOD2, AKAP6,
ARHGAP15, H2BC17, ARHGEF18, NMI, XPNPEP3, SCMH1, PIAS2, EXOSC5, WDR90, ITPR1, GALNT12, H3C13, WDR62, QNG1, NXPE3, JAKMIP1, NEK1, CGGBP1, SFPQ, NOMO3, ATOSA, ILDR2, INA, LEF1, NELFA,
ABCE1, ZBTB34, RFXAP, RMND5A, GREB1, PNN, GIMAP7, MZT2B, TRO, ELAPOR2, AKNA, PAFAH1B3, HIRIP3, LRRC63, NPIPB5, SIX6, RCC2, RCCD1, HMG20A, POU3F2, IFFO1, CBX4, DEF6, ALKBH2, HERC5,
MTCL3, KIF26A, WWOX, NAP1L3, BLOC1S5, MED27, WDR76, NOL7, SLTM, HOXA5, GNPTAB, RUVBL2, STK39, SIPA1L2, MRM1, ADD2, STARD4, NOTCH1, SATB1, HTATSF1, SLC25A25, ST6GAL1, RB1, MFAP3L, RNF185,
ABHD17B, SCN3A, FBXO25, LAIR1, CNKSR3, APBB1IP, LCMT2, FGD3, COG8, SMCO4, DIS3L, OGT, ILF3, TMEM164, ZC3H8, H2AC14, VAT1, BRCA2, CHST11, SMAD4, INPP5D, CRBN, TM6SF1, GIMAP2, BCL11A,
ENO2, CCDC144A, RBM33, MBNL1, SH2D1A, RPS11, LRRIQ4, CD53, ZNF596, NKTR, ZNF100, H2AC11, FAM240C, TRPM7, RSAD2, TMEM154, INO80, RNF213, SLC16A10, JARID2, MAPKAPK3, N4BP2L1, ANKRD36, HECTD4, GPR171,
PRMT9, GALNT2, ZEB1, H2AC7, LSM6, NHLRC1, RAPGEF2, ZNF280D, IDH3B, PGK1, TMX4, ZNF407, PHF11, ZNF263, RALGPS1, PPP1R16B, MYOM2, CXorf65, PLEK, PNISR, NOP53, CEP85, PDE7A, TRMT6, SERINC5,
ARFGAP1, ARID5B, PNRC2, UBR4, DNMT3A, DZIP1, DENND1C, POPDC1, S100Z, WDR17, GABPB2, FES, KCTD19, HDAC4, POU3F3, TDG, SEC31B, EOMES, SCML2, GSE1, TM2D3, PDS5B, PSMA8, VAV1, GPR155,
LDLRAD4, GMCL1, CSK, SRSF10, PHF7, CDK6, LRIG1, TET3, PTGER3, PTMA, KLF13, DDHD1, HSD17B7, HHIP, BMP10, EBLN2, PAIP2B, EFL1, DNTT, NOAZFP, C16orf54, ASF1A, ZNF749, MAP4K1, IRF2BP1,
MCM8, CXorf49B, LRRC34, UBE2T, STRBP, RAB9B, CHRNA9, IGSF10, JRK, PPP2R3B, UBE3A, POLI, PEX5L, CD40LG, KLF12, RCBTB2, DTX1, PCNA, TASP1, ZNF689, NUDT8, USP51, CABCOCO1, LMBR1, NEXMIF,
MDM4, PBLD, TMEM63C, SLC41A3, IFI16, CELF2, TSPOAP1, VANGL2, HERC1, STON2, PTPRC, CHST12, VAV3, TUB, CHRNA3, FAM120C, NUP62, RNASE3, PLK4, MMP1, CCNB2, HUNK, MSL2, NKD2, VMA22,
APBB3, PREX2, GPR17, UBE2D3, CORO1A, RNF144A, ADAT1, LCP2, PUM2, PABPN1, FAM76A, MMD, MND1, COA5, SH2D3C, ARHGAP4, SLA2, RSPO1, CD244, HAUS1, SOAT2, BAG1, LCK, PLA2G6, ARHGAP19,
SH3GL3, TRIM71, C1D, NXN, PSMA4, CCZ1B, HDHD2, RAB33B, PDE3B, RFX8, IFT122, H2BC13, BEND4, H1-3, CCNA2, LZTFL1, SEH1L, HP1BP3, ST8SIA4, HENMT1, PTGER4, PCDHA6, BLOC1S6, VPS13B, SH3PXD2A,
PLCB2, SF3B3, MFNG, ZNRF1, UTP14A, NSUN6, SH3YL1, ARID1A, CD69, LPXN, RFLNB, IL7R, TARBP1, KBTBD8, NLRP4, LDAH, MED4, DPP8, JAKMIP2, HSPE1, ZNF331, EXOC4, PLCG2, FGD5, CSNK2A3,
OGN, CTDP1, KRABD2, ATP8B4, BLM, MYO7B, STMN1, PRR33, SALL2, AUTS2, RHBDD1, ANKRD36B, PPM1H, ZSCAN2, SARDH, TNRC6C, ZNF862, BCL11B, H2AC21, KCNH2, XIAP, SPSB4, SSBP3, SVOPL, KMT2C,
SPG11, ARIH1, JPH1, MTRF1, INTS14, H2AC25, MFSD6, HDAC9, CBY3, ITM2A, HOMER2, TCP1, TMEM131L, ZNF519, ARFGAP2, VPS16, VANGL1, DUSP22, TASOR, SSBP2, GMFG, MED12L, RNFT2, XYLB, LUC7L3,
ZNF260, GSTM1, SLIT3, CDKAL1, RASSF3, PITX2, FIGNL2, RFX7, ITK, KRCC1, IFT88, PTPN7, SMCHD1, ESD, TTC16, TOP2B, INTS1, GINS1, NIPAL3, ZNF236, TOX, KDM5B, TSPYL4, UBTF, CD38,
ADCY1, GZMA, TMEM230, ZNF607, TMED8, ATP5F1A, DOK1, PDK3, ZNF71, KRIT1, P2RY13, PARVG, SULT1A1, CDK5RAP3, QPRT, DNAJB1, RIMBP3C, ID3, BRI3BP, ZNF107, KIF14, MZB1, ATP2A3, CPA5, REPS1,
CXXC1, CD1E, IRAK4, TRAT1, TFPT, HEXA, RAB8B, GOLGA8B, KCNA3, NRN1, IGFBP2, DIAPH2, SESN3, ITGB2, ZNF24, ARHGAP45, GPR65, CTBP1, IPCEF1, PHF6, GBP1, C2orf68, SECISBP2, SCN8A, MAGI1,
NPHP4, MPHOSPH8, ZNF543, KLHDC2, GXYLT2, TAPT1, DHDDS, MAPKBP1, AKR1C1, CBX2, CD47, PLEKHM3, DPY19L2, LSM14A, TTK, MACROH2A1, AQP3, MGAT4A, COX11, HAGH, PLEKHA7, DCAF11, ZRANB1, RBFA, TSLIG3B,
PIKFYVE, BIK, PROK2, EPG5, H2BC18, GABRB2, MYO18A, ZSCAN23, ILKAP, ULK3, ITGA4, CACNG2, ZNF766, DYNLT2B, ANKMY1, SERF2, H2BC14, ENTPD3, FANCD2, THY1, SNRNP200, TRIB2, C21orf58, TBC1D4, TAL1,
UBR1, PLEKHG4, RPAIN, MROH1, KDM4B, PCCB, GALNT8, PSPC1, CTCF, ZAP70, CD72, RRAGD, HDDC3, TSTD1, SP4, TENT5C, YPEL1, VWCE, NKX3-1, MSL3B, ZNF460, SMYD3, ADAMTS19, THEMIS, AIFM1,
CD5, IRF8, ZNF831, TIGD1, CXCR4, NMRAL1, CYP4V2, NUSAP1, DNAJC6, SUSD1, ERG, INTS10, ZMYM2, FAM227A, CARHSP1, XYLT1, ZNF546, STIM1, UQCRFS1, MSMO1, KATNAL2, BLTP1, LIMS2, TYMS, TSPYL5,
KDM1A, RASL10B, CEP63, PRKCH, CD247, VARS2, ARHGAP30, FBXO34, GRAP2, SEPTIN6, ABHD18, DOCK11, TNRC6B, BMAL1, PPM1L, PPM1E, ARID1B, CBX3, DMXL2, AKAP8L, MLH1, IGF2BP1, TSHR, GVQW3, CHN1,
ANKRD31, ZFP14, BTN3A2, THOC2, SIVA1, MINDY2, PPP1R7, NPIPA8, DENND4A, RETREG1, RAB39B, PINK1, PARG, MAEA, KANSL1, CRPPA, PITPNM2, MUSK, MYB, SNRPA1, PIGV, LRP12, ATP6V0A2, IL2RG, ACOT7,
PIP4K2A, NREP, PXDN, GIMAP6, LBHD1, CYFIP2, GAA, TSLP, RIOK1, ITGAL, IGF1R, ARHGAP25, GABRB3, ZNF790, SIPA1L1, SOX4, NFATC2, ZNF43, CERS6, CCDC117, GLB1L3, BRD8, CFAP44, ZBTB25, CYTH1,
PAX9, TXNL4A, NEIL3, THUMPD3, ELOF1, TWIST1, H4C15, SEMA4D, PARP6, PIK3R1, ZNF256, PXYLP1, TIMM50, CCDC136, ICE2, RGPD3, DOK2, SHANK1, KCNQ3, SIAH2, SETD5, RPUSD2, KLHDC8B, ALKBH5, ARHGEF6,
UBE2F, MBD1, ABCB10, ELP4, FLII, PITHD1, CD28, CD3E, MKS1, NAA16, NOTCH3, YBX2, HIF1AN, HNRNPA3, GYPC, TNFSF4, C19orf81, LMBRD2, UBE2L6, ATF4, FBXO4, MPZ, PLEKHO1, RAP1GDS1, GAS2,
GUCY1A1, SPHK2, NPIPB13, STRA6, PRKAR2B, EGLN2, ZNF337, TEX9, SELENOW, ATIC, ATP6V1B2, CRACR2A, GRAMD4, KCTD12, CCT7, EVL, PTPN22, LAMP3, RCC1, FOXN3, SRSF5, IKZF3, TNKS, SH3TC1, GAR1,
PHLDA3, GOLGA6L9, ZDHHC18, CFAP410, TCF12, RGPD8, OSGEP, ALOX5AP, BIN2, TARP, RNF150, AP4E1, SEPSECS, YEATS4, TIRAP, PPP6R1, PLCG1, AGAP2, CAMK4, ZBED4, NDST3, ELMO1, PDGFC, SEPHS1, ACTG2,
TRNT1, GNAQ, ZNF518B, PNMA6A, VRK3, METAP1, RAP1GAP, SH3KBP1, P2RY14, RASGRP2, FMNL1, BATF, ZNF397, ZGRF1, RTKN2, LMO1, ZNF594, FERMT3, YOD1, RSRC1, HLCS, ADA, CCDC91, PRKCQ, CORO2A,
ZNF428, CD84, ZNF431, TRAPPC12, DHFR2, NAP1L2, SASH3, CHST2, ZNF570, GLRX, IKZF2, DCAF16, BNIP3L, INTS9, BRD1, MREG, DPP10, MRPL57, CHD4, IRF1, CD1D, NLRC3, RCSD1, SLC27A5, CHI3L2,
EPHX2, KIF20B, TM7SF3, RANBP9, TTC7A, H2AC20, RAD54L2, AK9, ACSL6, NFATC3, PPP4R2, SELPLG, CD7, USP49, CA8, RASGRP1, H2AC6, ALDH1A2, SH3GL2, SELL, KNSTRN, RFTN1, SNX1, VILL, XRCC1,
ACVR2B, PUDP, ALDH5A1, P2RY8, HNRNPA2B1, H2BC21, MED18, IFNAR2, IGF2R, STK33, BEX2, RAG2, PPARGC1B, CCNDBP1, MAP4K4, GNG2, STK26, PPAN-P2RY11, CELSR3, MTURN, RNF130, HMGCS1, DGKZ, FAM53B, EMILIN2,
ZNF770, HOXA7, KBTBD7, PELI2, UBA3, H2BC4, GPR75-ASB3, FGF9, IRX3, FBXW7, NFATC1, CCDC138, CD6, TESPA1, TMEM143, BAHCC1, SNX5, PLCB1, NTRK3, IREB2, HCLS1, FECH, TBC1D10C, CRYBG1, NUP210,
POTEC, FYN, LRIG3, RUMY1, GIMAP1, DDX49, CNTRL, POU2F1, RBCK1, IRAG2, HES4, TTC24, CEP85L, NT5M, SRD5A3, PEAK1, DDX17, NAT14, VAPA, PRAME, ITPR2, BACH2, SLC38A5, NAPRT, PURG,
USP19, TUBGCP5, AVPR2, SEPTIN1, CD1B, IDH2, EML6, GIMAP5, GTF3A, ALMS1, DUSP2, ACSF3, SUPT5H, SYNE2, HACD4, BMP2K, SUSD4, PAXBP1, CEBPG, SLC27A2, ELP2, PTPRU, FDFT1, MYC, POLGARF,
STK4, PINLYP, SFI1, SLC6A20, CUL9, FARS2, PNMA8A, TTC14, PDIK1L, EPHA3, FBXL20, RBBP6, H1-2, APBA2, CENPV, SUGP2, ZNF304, GK5, RPRD1A, APRT, DUT, ZNF586, BCL2, H2AC19, C9orf40,
DCLK3, ADAMTS17, TRIM66, SNX29, PPP1R8, ALDH16A1, RBM23, SBK1, SENP7, CD48, CARMIL2, LRRC1, TNFRSF8, ZFP82, CD2, FUZ, FDPS, JADE3, ELOVL4, HLA-DQA1, ACAP1, ATRNL1, ADA2, RAC2, CX3CR1,
HCST, STXBP4, H2BC26, BUB1, LRRN1, FLT1, C14orf39, MBTD1, LRRCC1, MGA, ZNF583, SCD, TTBK2, MAP3K7, TAGAP, BNIP2, FAM184A, CYB561A3, CPT1B, MTF2, EFCAB14, NCKAP1L, U2SURP, GPR153, GCH1,
E2F5, TMC8, FSD1, PPP5C, RBM48, MKRN3, VPS13C, SMAD2, INPP4A, INCENP, TRIM65, N4BP2L2, TFDP2, PIK3R3, AARS2, PRKCB, GATD3, PEX6, NUDC, PECAM1, IKZF1, ECI2, PTPRCAP, STK17B, ADNP2,
HADH, NANP, HNRNPH3, PCTP, LPAR5, SFXN2, PIEZO1, FNBP1, MYO1G, PTK7, ETAA1, ZNF776, PDE6D, DOCK3, KIF21B, POLD1, FANCI, SERPINB8, TOP3A, AMH, RBMX, PRP4K, ZNF276, SYK
